# CPC012 MCF7 24H-BRD-K24031526-10.0

Organism: Homo sapiens
Source: Enrichr library LINCS L1000 Chem Pert
Set type: genes differentially expressed after treatment with a drug or compound
Resource: https://clue.io/

Up-regulated or higher (96):
ABCB6 ACAA2 ACP5 ACTL7A ADH5 ADK AGFG2 AGPAT2 AKR1C3 AMOT ANAPC5 ANXA2P2 APIP ARHGAP19 ARHGAP22 ASCL1 ATP6V0A1 BCL7C BCR BMAL1 BRD3OS BTG3 CACNA1F CALCRL CAPRIN1
CCDC144A CCNA2 CD93 CDKN2D CEBPD CLCN4 COPS7B COPS8 COPZ2 COX7A2 CT62 CXCR6 CYP2A7P1 DCTD DDX31 DKFZP434A062 DR1 DUSP22 DYNC1LI2 EIF3A ESYT1 ETAA1 FERMT2 FMO5 FOXO4
FRS2 GALR2 GAPDH GAR1 GHR GNAT1 GPD2 GSTM1 H2AX HAVCR1 HIC2 HK2 HOXC10 HSPA13 IMPG1 KAT2B KCNK10 KRT10 L1CAM LMO4 MACROH2A1 MAPKBP1 MEST MISP MLLT11
MTCL1 NFIB NPAS2 NRP2 PCDH1 PLS1 POLD4 PPIL2 PPP6R1 PROM1 PRR14 PTGES PTK2B PTPRC RASA1 SHC1 SYNGR3 SYTL2 TCP11L1 TGFBR2 XK

Down-regulated or lower (102):
ACTA1, ACTB, ACTR5, ADAM5, ADCY1, ADGRE3, ALX3, AMD1, AMH, ANKRD36BP2, ANXA3, ANXA5, APC2, ARL1, ASGR1, ASGR2, ATP6V1D, BAHD1, BCL6, BECN1, BLCAP, C7, C8A, C8orf44, CACNG2,
CALR, CAPZA2, CD24, CD55, CDC14A, CDHR5, CDV3, CES3, CHD9, CHRNA4, CIAO3, CLCA1, CLTCL1, CNOT4, COA1, COASY, COL4A6, COL5A1, COL6A1, COX5B, CROCC, CRYBB1, CTRL, DAXX, DBN1,
DCAF8, DCAKD, DDOST, DEGS1, DIPK2B, DNAAF2, DNASE1L1, DUSP3, EED, EFCAB14, EIF4EBP1, ELAC1, ELP6, FERMT2, FGFR2, FUBP1, FUT2, FXYD3, GABRG2, GAS2, GFI1B, GK, GLOD4, GNB3, GNPDA1,
GUCA2B, GUCY1A2, H2BC5, HFE, HNRNPC, IKBKE, JMJD6, KIF14, KIFBP, MYL9, MYO1F, PAFAH1B3, PPP1R13B, RFX5, RLBP1, RPS6, RTL10, SHB, STAT5B, TGFBR2, TIMM17B, TRAM2, TRIB1, TRMO, TUBB6,
WDR83OS, ZC2HC1C
